Organism: Homo sapiens
Source: Harmonizome dataset LINCS L1000 CMAP Chemical Perturbation Consensus Signatures
Set type: small molecule perturbation
Association: gene-small molecule associations by differential expression of gene following small molecule perturbation
Measurement: gene expression by L1000 assay

Increased expression (77):
- NFKB2 (nuclear factor kappa B subunit 2)
- ZNF217 (zinc finger protein 217)
- DDX3Y (DEAD-box helicase 3 Y-linked)
- INSIG1 (insulin induced gene 1)
- PKLR (pyruvate kinase L/R)
- KDM5D (lysine demethylase 5D)
- CREBL2 (cAMP responsive element binding protein like 2)
- UBFD1 (ubiquitin family domain containing 1)
- ICAM1 (intercellular adhesion molecule 1)
- HS3ST3A1 (heparan sulfate-glucosamine 3-sulfotransferase 3A1)
- LYRM1 (LYR motif containing 1)
- CCL15 (C-C motif chemokine ligand 15)
- TTTY15 (testis expressed transcript, Y-linked 15)
- CDK6 (cyclin dependent kinase 6)
- USP9Y (ubiquitin specific peptidase 9 Y-linked)
- RNF43 (ring finger protein 43)
- KLKB1 (kallikrein B1)
- PROC (protein C, inactivator of coagulation factors Va and VIIIa)
- HSD17B7 (hydroxysteroid 17-beta dehydrogenase 7)
- HIVEP1 (HIVEP zinc finger 1)
- EIF1AY (eukaryotic translation initiation factor 1A Y-linked)
- TGFBI (transforming growth factor beta induced)
- SERPINA6 (serpin family A member 6)
- FDFT1 (farnesyl-diphosphate farnesyltransferase 1)
- FDPS (farnesyl diphosphate synthase)
- GPC1 (glypican 1)
- MMP13 (matrix metallopeptidase 13)
- HERC3 (HECT and RLD domain containing E3 ubiquitin protein ligase 3)
- ALDOC (aldolase, fructose-bisphosphate C)
- BAIAP2 (BAR/IMD domain containing adaptor protein 2)
- HYAL2 (hyaluronidase 2)
- S100A3 (S100 calcium binding protein A3)
- PDE2A (phosphodiesterase 2A)
- DCUN1D4 (defective in cullin neddylation 1 domain containing 4)
- GLB1 (galactosidase beta 1)
- TGM4 (transglutaminase 4)
- LPCAT3 (lysophosphatidylcholine acyltransferase 3)
- HS1BP3 (HCLS1 binding protein 3)
- ICAM4 (intercellular adhesion molecule 4 (Landsteiner-Wiener blood group))
- MYH15 (myosin heavy chain 15)
- EGR1 (early growth response 1)
- EDAR (ectodysplasin A receptor)
- MICALL2 (MICAL like 2)
- RPS4Y1 (ribosomal protein S4 Y-linked 1)
- TM7SF2 (transmembrane 7 superfamily member 2)
- F11R (F11 receptor)
- DDO (D-aspartate oxidase)
- NAGA (alpha-N-acetylgalactosaminidase)
- TRIM5 (tripartite motif containing 5)
- RUNX2 (RUNX family transcription factor 2)
- SGF29 (SAGA complex associated factor 29)
- TMEM187 (transmembrane protein 187)
- AGTR1 (angiotensin II receptor type 1)
- CHST8 (carbohydrate sulfotransferase 8)
- SSTR2 (somatostatin receptor 2)
- MAGEC1 (MAGE family member C1)
- RAPSN (receptor associated protein of the synapse)
- NSDHL (NAD(P) dependent 3-beta-hydroxysteroid dehydrogenase NSDHL)
- HTATIP2 (HIV-1 Tat interactive protein 2)
- ACADSB (acyl-CoA dehydrogenase short/branched chain)
- ABHD2 (abhydrolase domain containing 2, acylglycerol lipase)
- SQLE (squalene epoxidase)
- SOCS3 (suppressor of cytokine signaling 3)
- ABCG5 (ATP binding cassette subfamily G member 5)
- CD46 (CD46 molecule)
- TNFRSF9 (TNF receptor superfamily member 9)
- HLA-DMA (major histocompatibility complex, class II, DM alpha)
- SORBS2 (sorbin and SH3 domain containing 2)
- MPHOSPH8 (M-phase phosphoprotein 8)
- CD5L (CD5 molecule like)
- TOX3 (TOX high mobility group box family member 3)
- SIK1 (salt inducible kinase 1)
- MAST4 (microtubule associated serine/threonine kinase family member 4)
- CUX2 (cut like homeobox 2)
- CLU (clusterin)
- MAGEB1 (MAGE family member B1)
- SERGEF (secretion regulating guanine nucleotide exchange factor)

Decreased expression (61):
- ITGAE (integrin subunit alpha E)
- P2RX5 (purinergic receptor P2X 5)
- HK2 (hexokinase 2)
- NKX2-2 (NK2 homeobox 2)
- XIC (X chromosome inactivation center)
- CDC25B (cell division cycle 25B)
- CALB2 (calbindin 2)
- ZNF202 (zinc finger protein 202)
- ANKRD34C (ankyrin repeat domain 34C)
- KIF14 (kinesin family member 14)
- CEP55 (centrosomal protein 55)
- FA2H (fatty acid 2-hydroxylase)
- PRKX (protein kinase cAMP-dependent X-linked catalytic subunit)
- BTBD3 (BTB domain containing 3)
- COL3A1 (collagen type III alpha 1 chain)
- SFSWAP (splicing factor SWAP)
- MKNK1 (MAPK interacting serine/threonine kinase 1)
- CCR4 (C-C motif chemokine receptor 4)
- EIF2S2 (eukaryotic translation initiation factor 2 subunit beta)
- SLC35G2 (solute carrier family 35 member G2)
- GMFG (glia maturation factor gamma)
- HES1 (hes family bHLH transcription factor 1)
- RERGL (RERG like)
- CEBPG (CCAAT enhancer binding protein gamma)
- PDZD8 (PDZ domain containing 8)
- CA12 (carbonic anhydrase 12)
- ATP9B (ATPase phospholipid transporting 9B)
- OR7A5 (olfactory receptor family 7 subfamily A member 5)
- VTI1B (vesicle transport through interaction with t-SNAREs 1B)
- NCBP3 (nuclear cap binding subunit 3)
- TMPRSS11D (transmembrane serine protease 11D)
- NUP205 (nucleoporin 205)
- FLT1 (fms related receptor tyrosine kinase 1)
- EZH2 (enhancer of zeste 2 polycomb repressive complex 2 subunit)
- YBX2 (Y-box binding protein 2)
- BUB1 (BUB1 mitotic checkpoint serine/threonine kinase)
- MAP3K9 (mitogen-activated protein kinase kinase kinase 9)
- TMEM176A (transmembrane protein 176A)
- RAPGEF3 (Rap guanine nucleotide exchange factor 3)
- TIMM22 (translocase of inner mitochondrial membrane 22)
- LHFPL6 (LHFPL tetraspan subfamily member 6)
- KCNJ16 (potassium inwardly rectifying channel subfamily J member 16)
- CTDNEP1 (CTD nuclear envelope phosphatase 1)
- TCP10L (t-complex 10 like)
- MRPL9 (mitochondrial ribosomal protein L9)
- EML2 (EMAP like 2)
- PFN2 (profilin 2)
- ATF6 (activating transcription factor 6)
- GOT2 (glutamic-oxaloacetic transaminase 2)
- SNRPB2 (small nuclear ribonucleoprotein polypeptide B2)
- ATP2B3 (ATPase plasma membrane Ca2+ transporting 3)
- PKNOX2 (PBX/knotted 1 homeobox 2)
- EIF2B2 (eukaryotic translation initiation factor 2B subunit beta)
- NRIP2 (nuclear receptor interacting protein 2)
- ATP6V1D (ATPase H+ transporting V1 subunit D)
- KIT (KIT proto-oncogene, receptor tyrosine kinase)
- NOL9 (nucleolar protein 9)
- COX6A2 (cytochrome c oxidase subunit 6A2)
- RNF186 (ring finger protein 186)
- TMEM242 (transmembrane protein 242)
- TBC1D22A (TBC1 domain family member 22A)

Gene set: BRD-K90077012
